Organism: Homo sapiens
Source: Enrichr library LINCS L1000 Chem Pert
Set type: genes differentially expressed after treatment with a drug or compound
Resource: https://clue.io/

Up-regulated or higher (86):
HEATR1, FPGS, CALU, FAM149B1, ACSBG1, ZNF443, HNRNPAB, CDK17, APMAP, BCR, SH3BP5, NOSIP, LAMP5, PRKAG2, FGF5, CEP85, CCL18, SLC5A6, HLA-DRA, TCERG1, EPB41L2, GOLPH3, ADRA1A, ENDOU, APOE,
FMO2, BLM, ESR1, APOO, HNRNPH2, VAPB, CYP3A7, CPT1A, DEGS1, GOLGA1, CARMIL1, HTR5A, ATP2B1, AKR1B1, ATP11A, CTRL, CHRNA9, CHKB, CYLD, CSNK2A1, JPT2, ATP2B2, SIRT3, UTP14A, ADAMTS7,
LAP3, RNGTT, FAM234B, GPR137, H3C11, RAC2, IL16, ARHGAP35, AQP1, KIF5C, CDC40, ATP2B3, IVNS1ABP, PGRMC1, DDIT4, CDC14B, DPM2, COQ8A, COL10A1, HDAC6, NABP1, GNL3L, DKK3, LSM14A, HTATSF1,
CHD8, BAZ2A, APOC4, ATP2C1, VIPAS39, TSKU, VPS26C, CCR9, B4GALT4, BCLAF1, GK2

Down-regulated or lower (63):
ABR, ACKR2, ACTL7A, AGGF1, AGPAT1, AKAP13, ALDH3B1, AMH, ANAPC13, ANGPT2, ANK2, APRT, ASB8, BIRC3, BMAL1, BTF3P11, CCHCR1, CCL22, CCL8, CDV3, CENPC, CHST3, CIAPIN1, CNOT3, CNOT8,
CPOX, DCUN1D4, DNAJC16, DOCK6, EML3, GPATCH3, GPRASP3, HUNK, ICAM3, IFI44L, IFT81, IGFALS, IGFBP1, IL17RC, IL22RA1, JMJD7, MEIS3P1, MTMR7, NAV2, NBR1, NPM1, NRP1, NRSN2, NRTN, PHC1,
PLPBP, PRKCI, PRR5, PSMD2, SLC25A13, SNHG20, TAOK2, TM9SF1, TRIB3, UBE2A, UBE3C, ULK2, VCL

Gene list: CPC017 HEPG2 6H-diphenyleneiodonium chloride-10.0
